BRD-A12230535_Nutlin-3_A549_6.0_h_44.4_um
Homo sapiens, Harmonizome dataset LINCS L1000 CMAP Signatures of Differentially Expressed Genes for Small Molecules

Set type: small molecule perturbation
Association: gene-small molecule associations by differential expression of gene following small molecule perturbation
Measurement: gene expression by L1000 assay

Increased expression (147):
1060P11.3, AARS1, ACBD3, AREG, ARHGEF2, ARMCX1, ASNS, ATF3, ATF4, BHLHE40, BTG1, BTG2, BTG3, C5AR1, CA2, CADM1, CARS1, CD74, CDKN1A, CEACAM5, CEACAM6, CHAC1, CLC, CMAHP, CSTA,
CXCL2, CXCL3, CXCL8, DDIT3, DDIT4, DDX10, DNAJB9, DRAM1, DUSP1, DUSP5, DUSP6, EDN3, EIF2AK3, EPAS1, EPRS1, ETS1, FAS, FHL2, FNDC3B, FOS, FOSB, FOSL1, G0S2, GADD45A, GARS1,
GFPT1, GRB10, H2AC6, HBEGF, HDLBP, HERPUD1, IER3, IER5, IFRD1, IGF1R, IGHM, IGKC, IGKV4-1, IL6, INHBA, ISG20, ITGAM, ITM2B, JCHAIN, JUN, KLF2, KLF4, KLF5, KLF6, LAMB3,
LDLR, LMNA, LMO3, MAFF, MCL1, MDM2, MFAP5, MIR22HG, NAV2, NCF2, NEAT1, NEFL, NFIL3, NFKBIA, NIBAN1, NR4A2, NT5E, NUPR1, PELI1, PER1, PHGDH, PHLDA1, PLPP3, PMAIP1, PPP1R15A,
PTGER4, PTGS2, RGS2, RHOB, RNF24, RPS27L, RRAD, S100P, SARS1, SAT1, SCGB1D2, SDC2, SEMA3C, SERPINA1, SERPINB5, SERPINE1, SESN1, SFN, SGK1, SIK1, SLC39A14, SLC3A2, SLC7A1, SNAI2, STC2,
SYNJ2, TAF1D, TFF1, TICAM1, TNFAIP3, TNFAIP6, TNFRSF10B, TNFRSF12A, TP53I3, TRIB1, TRIB3, TRIM22, TSC22D3, UPP1, VEGFA, WARS1, WSB1, XBP1, YARS1, ZFP36, ZMAT3, ZNF91

Decreased expression (57):
- ALDH1A1 (aldehyde dehydrogenase 1 family member A1)
- AMFR (autocrine motility factor receptor)
- ARL6IP1 (ARL6 interacting reticulophagy regulator 1)
- ATAD2 (ATPase family AAA domain containing 2)
- AURKA (aurora kinase A)
- BIRC5 (baculoviral IAP repeat containing 5)
- CCNA2 (cyclin A2)
- CCND3 (cyclin D3)
- CCNF (cyclin F)
- CDC25A (cell division cycle 25A)
- CDC42 (cell division cycle 42)
- CDC7 (cell division cycle 7)
- CDK1 (cyclin dependent kinase 1)
- CDKN1C (cyclin dependent kinase inhibitor 1C)
- CENPA (centromere protein A)
- COG2 (component of oligomeric golgi complex 2)
- CP (ceruloplasmin)
- CYB5A (cytochrome b5 type A)
- DCK (deoxycytidine kinase)
- DLGAP5 (DLG associated protein 5)
- EXOSC4 (exosome component 4)
- FAM111A (FAM111 trypsin like peptidase A)
- G3BP2 (G3BP stress granule assembly factor 2)
- GINS2 (GINS complex subunit 2)
- HAT1 (histone acetyltransferase 1)
- IMPA2 (inositol monophosphatase 2)
- KIF11 (kinesin family member 11)
- KIF20A (kinesin family member 20A)
- KLHL23 (kelch like family member 23)
- LBR (lamin B receptor)
- LEF1 (lymphoid enhancer binding factor 1)
- LMNB1 (lamin B1)
- LYPD1 (LY6/PLAUR domain containing 1)
- MAD2L1 (mitotic arrest deficient 2 like 1)
- MCM3 (minichromosome maintenance complex component 3)
- MCM6 (minichromosome maintenance complex component 6)
- MPHOSPH9 (M-phase phosphoprotein 9)
- NAP1L1 (nucleosome assembly protein 1 like 1)
- NDRG3 (NDRG family member 3)
- NMU (neuromedin U)
- NR2F2 (nuclear receptor subfamily 2 group F member 2)
- NREP (neuronal regeneration related protein)
- NT5DC2 (5'-nucleotidase domain containing 2)
- NTS (neurotensin)
- NUP85 (nucleoporin 85)
- NUSAP1 (nucleolar and spindle associated protein 1)
- PON2 (paraoxonase 2)
- PUDP (pseudouridine 5'-phosphatase)
- RARRES1 (retinoic acid receptor responder 1)
- RFC5 (replication factor C subunit 5)
- RMI1 (RecQ mediated genome instability 1)
- SORD (sorbitol dehydrogenase)
- SUMO2 (small ubiquitin like modifier 2)
- TMEM14A (transmembrane protein 14A)
- TMPO (thymopoietin)
- WT1 (WT1 transcription factor)
- YWHAB (tyrosine 3-monooxygenase/tryptophan 5-monooxygenase activation protein beta)
